Gene list: CRCGN014_HEPG2_3H:M12
Species: Homo sapiens
Database: Harmonizome dataset Carcinogenome Chemical Perturbation Carcinogenicity Signatures
Description: 2-(4-amino-2-nitroanilino)ethanol 21.3 um perturbation at 3 h in HEPG2 (Carcinogenome)
Set type: small molecule perturbation
Association: gene-small molecule perturbation associations by differential expression of gene following small molecule perturbation
Measurement: gene expression by L1000 assay

Increased expression (18):
ABCC5, CHN1, INPP4B, DIPK1A, ZNF589, MYLK, HERC6, RPP38, TIMM22, KCNK1, NOL3, TREM1, CHMP6, PRKCH, GSTZ1, LPAR2, SSBP2, GPER1

Decreased expression (22):
CASP7, LDHD, PCNA, CCNB2, TRIB3, VAT1, FGFR4, NRIP1, IDH1, ST6GALNAC2, MTERF3, SLC7A5, GNAS, CPNE3, MAPK13, HEATR1, EIF5, RGS2, HERPUD1, PRPF4, DNTTIP2, EIF4A3
